Gene set: GSE255432 7 V 3 IMEGLIMIN MOUSE
Species: Mus musculus
Database: Enrichr library RummaGEO DrugPerturbations 2025
Study: GSE255432
Set type: genes differentially expressed after treatment with a drug or compound
Resource: https://rummageo.com/

Up-regulated or higher (989):
Gpx1, Prrc1, Rpn2, Atp13a3, Mtpn, Spsb2, Ganab, Cadps2, Ctdsp1, Ptprk, Cyp27a1, Chac2, Eef1a1, Cib1, Erg28, Slc31a1, Cpn2, Hsp90b1, F10, Oxr1, Sigirr, Pard3, Eva1a, Ghrl, Rab43,
Sh3d19, Slc29a1, Psma7, Lgr4, Papss2, Kyat3, Sec23a, Nipsnap1, Dhfr, Adh5, Pyroxd2, Mtfr1, Cmtm6, Marf1, Nop9, Man1a, Errfi1, Hmgcl, Ikbkg, Bltp1, Pla1a, Gchfr, Soat2, Sar1b, Rnf169,
Mb21d2, Cnot1, Rab4a, Stard10, Igsf5, Tmem205, ZNF707, Nopchap1, Acsm5, Stard4, Tkfc, Morf4l1, Fah, Olfm3, Elovl1, Srd5a2, Mrnip, Galnt4, Cp, Sult1a1, Sfmbt1, Pdia4, Fasl, Hsd17b11, Dtwd2,
Mthfd1, Aldh4a1, Csk, Ugt3a1, Bmp1, Ggcx, Plvap, Arhgef10l, Erlin1, Pex26, Sec24d, Glo1, Fuca1, Frmd4b, Atg5, Gamt, Rbm33, Gphn, Mgst1, Psen2, Drc1, Slc16a10, Hpgd, Necab1, Ctsh,
Tbcel, P2ry4, Aars1, Slco2a1, Pik3ap1, Myo1e, Anpep, Abhd2, Tm6sf2, Serpinf1, Pafah2, Dsc2, Rps3, Grhpr, Cda, Adap2, Vcp, Scarb1, Capn7, Asic5, Erc1, Rcbtb1, Sec61b, Llgl2, Rarres2,
Psmd9, Mgat2, Slc35d1, Cnot6l, Nsun2, Tmem248, Ap3b1, Sh3bgrl2, Scp2, Nudt1, Phactr4, Fkbp8, Lgals9, Ugdh, Slc4a1ap, Erp29, Epb41l5, Prdx4, Zfp706, Arhgap42, Srbd1, Themis, Acsf2, Plppr5, Nhsl3,
Maob, Patj, Cd164, Mrpl52, Nqo2, Fmo5, Ifih1, Ttc17, FTL, Mpst, Atl3, Uggt1, Pld1, Plekha6, Hdlbp, Sec63, Cdh18, Slc10a5, Clcn2, Tpmt, Farp2, Slc35d2, Tars1, Tfcp2l1, Clta,
Stbd1, Ociad2, Pcsk6, Pon1, Klhl3, Sgms2, Pctp, Eif4ebp2, Ube2v2, Sephs1, Oit3, Depdc7, Ccdc107, Smarcd2, Clcc1, Ipmk, Slc35a5, Lactb2, Mob3b, Adi1, Cdc50a, Ntrk1, Dnmbp, As3mt, Rfc5,
Gtf3c4, Cope, Rab11fip1, Dnajb11, Gpc4, Chuk, Plekha8, Pals2, Slc35f5, Txndc15, Kcnj9, Alg11, Lurap1l, Amacr, Leap2, Vcpip1, Pgghg, Ndrg2, Sgpp1, Qprt, Sos1, Nfyb, Gramd1c, Ca8, Btd,
Mogs, Slc37a4, Magi3, Ormdl2, Gabbr2, F7, Cdk5rap3, Fpgs, Rhod, Vps4b, Ssr4, Pgm3, Scyl3, Nbr1, Sdc2, Cradd, Vps37a, Rab17, Msrb1, Invs, Gch1, Scnn1a, Hook1, Ccs, Lamp1,
Pgrmc1, Ahcy, Lrit2, Marchf6, Ddi2, Srr, Dhcr24, Shh, Ei24, Erp44, Surf4, Vps36, Skp1, Gsr, Ca1, Krtcap2, Ssrp1, Gne, Rab8a, Kdelr2, Plscr2, Espnl, Rnf128, Ikbkb, Kif13b,
Rpl32, Reep3, Sptbn2, Pfn1, Vps53, Oaf, Gramd2b, Thnsl2, Spcs1, Nectin3, Sirt7, Ubxn7, Aldh9a1, Rida, Fndc4, Gcdh, Or51a7, Mtnr1a, Sepsecs, Itm2b, Ppp2r5e, Tmem214, Cyb5a, Preb, Stt3a,
Kdm1b, Tbc1d2b, Chst13, Hand2, B2m, Ephx2, Tmbim6, Cnksr3, Casp9, Golt1a, Macroh2a1, Nit2, Qsox1, Gpx5, Zfc3h1, Dcaf11, Il1rap, Lima1, Zmpste24, Sult1b1, Nkx2-6, Ndfip1, Slco2b1, Tbccd1, Pdia3,
Whamm, Lgals8, Mms22l, Bche, P4hb, Dcxr, Ncoa2, Upb1, Ap3m1, Myrf, Sardh, Epha1, Larp1, Tst, Dcun1d1, Pcdh1, Ap2m1, Rrbp1, Pid1, Irf6, Angptl3, Furin, Ldhd, Med7, Hormad2,
Kmo, Lamp2, Alg6, Gpld1, Slc25a16, Srp9, Aldh8a1, Arf5, Psmb1, Reep6, Dstn, Ltbr, Baiap2l1, Aup1, Sec11a, Tmem102, Dglucy, N4bp2, Abca1, Slc26a4, Luc7l2, Ece1, Hjurp, Abcb7, Ttc6,
Crot, Bltp3b, Slc40a1, Acbd5, Tnfaip8l1, Psd3, Mpzl3, A4gnt, Ebpl, Asl, Abhd18, Arfgap2, Cyp4v3, L2hgdh, Tmem183a, Shmt2, Arhgef5, Gprc5c, Sumo3, Prkcsh, Pkhd1, Minpp1, Exph5, Plxnb2, Atp8b1,
Copb2, Fech, Slc16a12, Wdtc1, Bst2, Arhgef3, Cadm1, Tm9sf2, Secisbp2, Ethe1, Tax1bp1, Ptbp1, Wnt5b, Clu, Fndc3a, Prkcz, Atg9a, Fxyd1, Pemt, Wbp1l, Ube2g1, Marchf8, Colec12, Lypla1, Herc4,
Selenot, Pdxdc1, Cdk18, Reps2, Tlcd4, Smcr8, Mfsd1, Gnai3, Map2k1, Ccnc, Ptpn6, Rack1, Got2, Alcam, Rspo3, Slc16a2, Slc39a9, Prpsap1, Tm9sf1, Kcnn2, Hebp1, Rnf123, Canx, Dpyd, Nucleolin,
Ctnnd1, Marveld3, Creb3, Copz1, Abi1, Galm, Bphl, Cideb, Gstk1, Hook2, Edem2, Aldh6a1, Mfsd6, Rad54l2, St3gal3, Hs6st1, Gzf1, Slc37a3, Mospd2, Os9, Tfr2, Fbxo22, Tbrg1, Slc30a7, Erbin,
Abcg2, Als2, Slc39a11, Gclc, Fam91a1, Rora, Cdk20, Lman1, Nit1, Ttc38, Faf2, Med8, Selenop, Spc25, Cspp1, Zdhhc9, Adk, Anxa13, Trh, Rassf3, Brip1, Hectd3, Smim14, Pxmp2, Ibtk,
Sord, Erbb3, Ipo8, Ap1m2, Serping1, Inpp5f, Txn1, Rpl4, Mtarc2, Casp8, Dnajc1, Hoxd11, Cacul1, Clmn, Rpl29, Slc12a7, Tmem184a, Ppp4r3a, Glud1, Gstt1, Fgd6, Slc15a5, Piga, Haus4, Polr3a,
Enpp3, Yy1, Hyal2, Acy1, Man2b2, Iqgap2, Smpd2, Adtrp, Sugct, Arhgef37, Ncald, Arl6ip1, Gpt, Dpagt1, Dspp, Lpin2, Suox, Naprt, C2cd2, Cd302, Mocos, Ube2u, Srpra, Trip12, Nkx1-2, Dpp9,
Cnot6, Tprkb, Cryz, Paqr9, Pnpo, Fev, Prxl2c, Mafg, Ttc7, Sfxn2, C8g, Cmas, Scamp1, Daglb, Pxmp4, Abhd3, Trip4, Cpt1a, Vtn, Shpk, Phyhd1, Xylb, Cald1, Psma8, Hsd3b7,
St6gal1, H13, Cxcl12, Msra, Acot12, Tex2, Siae, Dhrs1, Glyctk, Pcnx2, Chp1, Stard5, Lipg, Tesk2, Iah1, Suclg2, F8, Pecr, Cyp26c1, Slc33a1, Fau, Tm9sf3, Slc67a1, Tmem220, Tgfa,
Cldn12, Dnase1l3, Mapk4, Gstz1, Ssr3, Samd8, Nceh1, Acaa1a, Prodh, Kif21a, Galk1, Kpna2, Dnajc3, Tmem219, Dek, Ubald2, Rnase4, Hoga1, Psmb4, Lap3, ADH1C, Ccdc157, Hykk, Tmem176a, Dnajc22,
Gask1a, Ctsl, Dsg2, Copa, Asb13, Osbpl1a, Yipf5, Sec16b, Mfhas1, Tmem86b, Tmem167, Abcb6, Cab39l, Nrn1, Prdx1, Pomp, Stmp1, Retreg2, Cep170b, Nucks1, Kdelr1, Ttyh2, Lpcat3, C1d, Slc6a13,
Lrrc3, Sec62, Akr1a1, Scrn3, Lmbrd1, Pm20d1, Lin7a, Prelid1, Rnf103, Tpr, Inpp5b, Fam234b, Abhd14b, Mtmr4, Pfkfb1, Cks2, Pdzd8, B4galnt3, Slc16a7, Cyp2r1, Tram1, Fggy, Lrrc28, Nudt7, Zfp281,
Mocs1, Tm7sf3, Mroh2a, Tor1aip2, Mns1, Pter, Vamp8, Nucb1, Mia2, Nxt2, Srd5a1, Spint2, Snd1, Stra8, Gfer, Ptprf, Phyh, Derl2, Tmem25, Rbp4, Gnat2, Slc46a1, Ndst1, Echdc3, Chmp1a,
Sppl2a, Wdfy3, Zbtb44, Pdia5, Tgds, Sephs2, Amt, Hagh, Chn2, Slc23a2, Sec24a, Golga7, Hsd17b4, Impa1, Insr, Ube2l6, Akr7a5, Mims2, Lclat1, Masp1, Xkr9, Aspscr1, Txndc5, Dnajc25, Pcyt2,
Igfbp4, Sema4a, Noxa1, Syt1, Atrn, Arl1, Cmbl, Atp11c, Slc27a4, Sec61a1, Strbp, Srp72, Huwe1, B4galnt1, Tango2, Man2a1, Snap47, Fhad1, Afp, Sod1, Atp5mc3, Smap2, Shroom2, Abcc3, Sntb1,
Dap, Rnf141, Parp9, Apoe, Acox2, Ebag9, Cd82, Paip1, Cpox, Desi1, Dpp3, Mgat1, Cpeb2, Echdc2, Sec16a, Rps27l, Rmnd5a, Evi5, Psmc3, Cops5, Sftpd, Fn1, Rnf214, Mgam, Tspan31,
Slc18a1, Slc45a3, Ikbke, Slc17a5, Nadk2, Bmp10, Casp7, Ccbe1, Plxnb1, Aqp11, Rbfox3, Nek4, Fbxo34, Wrnip1, Bid, Camk2n1, Cdh2, Sidt2, Stau1, Mob3c, Mapk1ip1l, Blmh, Epg5, Decr2, ZNF444,
Mydgf, Spryd4, Tlcd2, Tacr1, Rpl34, Usp6nl, Ppib, Zc3h18, Acy3, Stap1, Nox4, Tmem19, Psma5, Fcamr, Gabarap, Prr13, Rgr, Sdr42e1, Ngef, Comt, Sack1h, Exosc7, Dpys, Thtpa, Fam47e,
Tut7, Ptma, Adcy9, Rbbp4, Gdf10, Rpl36al, Rassf7, Sil1, Apoc1, Arfgef1, Kcna3, Nr5a2, Dhtkd1, Atxn7l3b, Rdh10, Rcl1, Proz, Trim14, Mip, Rnf149, Afmid, Slc19a2, Colgalt1, Gdi2, Kng1,
Aldh7a1, Gpt2, Slc68a1, Calr, Arl5a, Cd2ap, Aldh2, Tmem59, Crebl2, Esd, Blvrb, Pgpep1, Col18a1, Pgap1, Golim4, Rpn1, Dnajb12, Erap1, Slx9, Osbpl8, Tom1l1, Aldh16a1, Mindy1, C1rl, Khk,
Dera, Gss, Enpp1, Sesn3, Eif4b, Dock4, Vkorc1, Rab32, Ubac2, Ptprd, Rabgap1l, Cfap97, Hsd11b1, Mettl26, Ang, Gnpnat1, Rnf13, Ppip5k2, Ebp, Josd2, Alg10, Mia3, Nherf1, Pgap6, Sstr2,
Creg1, Fam20a, Skic2, Pa2g4, Eaf1, Cfb, Habp4, Cldn2, Smarca2, Pdcd6, Zdhhc6, Elmo3, Tomm70a, Ca5a, Amfr, Rnh1, Lmbrd2, Sltm, Tspan33, Cfh, Naa60, Zc3h12c, Slc39a8, Mast3, Tmem243,
Tmem106b, Tmem150a, Hsf2, Epb41l4b, Dpp4, Fam107b, Eci2, Ireb2, Man2b1, Mvb12a, Pdia6, Eefsec, Ephx1, Hacl1, Atp1a1, Psma1, Rad23b, Sorbs2, Inmt, Erc2, Shmt1, Lcat, Zkscan7, Tk1, Gclm,
Ptdss1, Myo1b, Uso1, Tmed7, Prss50, Hacd3, Slc35a3, Otulin, Hopx, Scly, Gcat, Selenoo, Rdx, Nr1h3, Rangap1, Hsd17b2, Cebpe, Hdac11, Mttp, Lcp1, Cmtm8, Klf12, Ubxn8, Krt23, Tmem97,
Rxra, Ctso, Urod, Angptl6, Prdx5, Mcfd2, Map7, Ttpa, Scrn2, Ppm1k, Hectd1, Tmem176b, Xpot

Down-regulated or lower (972):
Abca7 Abcb8 Abcc4 Abcc5 Abcc9 Abhd11 Abhd12 Abhd4 Acaa2 Acadl Acadm Acads Acadvl Ace Aco2 Acot9 Acsf3 Acsl1 Acvrl1 Acyp2 Adam15 Adamts12 Adcy10 Add3 Adissp
Adnp2 Adprh Adra1d Afg1l Agpat1 Agpat3 Ahcyl1 Aifm2 Akap1 Akr1b1 Akt2 Aktip Aldoa Alkbh6 Alkbh7 Angel2 Angptl2 Ank2 Ankef1 Ankrd13a Ankrd27 Ankrd40 Ano10 Ano6 Anxa2
Anxa5 Anxa6 Ap1g2 Ap3s1 Ap4s1 Apbb1 Apela Aph1b Apln Aplnr Aplp2 Apmap Apod Apoo App Aqp7 Arfrp1 Arhgap1 Arhgdig Arhgef1 Arhgef10 Arhgef15 Arhgef28 Arhgef6 Arl2
Arl4a Aspa Atg10 Atp1b3 Atp4b Atp5f1a Atp5f1b Atp5f1c Atp5f1d Atp5f1e Atp5mf Atp5mg Atp5pb Atp5pd Atp5po Atp6v0e Atp6v1b2 Atpaf2 Auh Baalc Bbln Bbof1 Bcam Bcat2 Bckdk
Bcl2l13 Bcl2l2 Bcl7b Bend3 Bicd2 Bmp6 Bola3 Brinp1 Brms1l Bscl2 Btbd1 Btbd3 C1qbp C1qtnf12 Ca12 Ca4 Cacna1h Cacna2d2 Calu Camk1 Camk2d Capn2 Capns1 Card19 Carhsp1
Cav1 Cav2 Cavin1 Cavin2 Ccdc3 Ccdc85a Ccm2l Ccser2 Cd109 Cd151 Cd300lg Cd320 Cd34 Cdc42 Cdh13 Cdh5 Cdk16 Cdkl3 Cdkn2c Cds1 Celf2 Cenpb Cep104 Cfap221 Cfap68
Cgnl1 Chchd3 Chchd4 Chchd6 Chmp4b Chn1 Chpt1 Cib2 Cidec Cimap1c Clasp2 Clec16a Clic4 Clic5 Clip3 Clpb Clpp Clstn1 Clybl Cmc2 Coa5 Coa8 Col23a1 Col4a1 Col4a2
Col6a1 Col6a2 Comtd1 Coq10a Coq2 Coq5 Coq6 Coq7 Coq9 Cox17 Cox4i1 Cox5a Cox5b Cox6a1 Cox6b1 Cox6c Cox7a1 Cox7a2 Cox7a2l Cox7b Cox7c Cox8a Coxfa4 Cpa3 Cpt1b
Cpt2 Crat Crispld1 Crls1 Crtap Cs Csde1 Ctbp1 Ctsd Cul9 Cyc1 Cyrib Dcaf4 Dcbld2 Dctn1 Ddo Ddr2 Ddx59 Decr1 Dennd5a Dgat1 Dgkd Dhrs7b Diablo Dipk2b
Dlat Dap3 Dlst Dmrt2 Dmtn Dnaaf9 Dnajc15 Dnajc7 Dnm3 Dnmt3l Dock1 Dot1l Dpep1 Dpp8 Drap1 Dtnbp1 Dusp3 Dync1li2 Dyrk4 Dysf Ech1 Echs1 Eci1 Ecm2 Eef1akmt2
Efnb2 Egln1 Ehbp1l1 Ehd2 Eif4e3 Eif4ebp1 Elmo2 Eloc Emc2 En1 Enc1 Entrep1 Epb41l1 Epb41l2 Epn2 Eral1 Ercc1 Esrra Esyt1 Etfa Etfb Etfdh Etfrf1 Evi5l Exoc3
Ezh1 Fabp3 Fabp4 Fabp5 Fam117a Fam171a1 Fam53b Fam78b Fars2 Fastk Fbh1 Fblim1 Fbln2 Fbln5 Fbxl2 Fbxo27 Fbxw5 Fez2 Fgfr1 Fhip2b Fitm2 Fkbp1a Fkbp7 Fli1 Flii
Flot2 Fmc1 Fmnl3 Fnbp1 Fnta Foxd3 Foxj3 Foxred1 Fry Fstl1 Fundc2 Fut8 Fzd4 G6pc3 G6pdx Gab2 Galc Galnt18 Ganc Gatad1 Gatd3a Gdf5 Gfra3 Gfra4 Ghitm
Gid4 Ginm1 Git1 Glrx3 Gls Gltp Cycs Gnai1 Gnao1 Gnas Gnb1 Gnb5 Gng12 Gnpat Gnpda2 Golga2 Golm1 Gpd2 Gpr27 Gpr4 Gpx3 Gpx4 Gpx8 Grk5 Grpel1
Gsk3a Gtpbp2 Gyg1 Gypc Gys1 H3c13 Hadh Hadha Hadhb Hcar1 Hcfc1r1 Hdac7 Hdhd2 Hephl1 Hibch Hnrnph1 Hoxa5 Hoxc5 Hoxd4 Hsdl2 Hspa12a Hspa9 Hspg2 Htra2 Htra3
Hycc2 Iars2 Idh2 Idh3a Idh3b Idh3g IFI27L2 Ift172 Ift57 Iftap Igsf21 Il17re Immp1l Immt Impdh1 Inip Inppl1 Insyn1 Ints10 Ipo9 Iqsec1 Isca1 Isca2 Iscu Itih5
Itpk1 Itpr2 Jag1 Jak3 Kansl3 Kcmf1 Kcna1 Kcna6 Kcnj14 Kcns3 Kctd1 Kctd10 Kctd12 Kctd3 Kdg4 Khsrp Kif26a Kif7 Kifap3 Kitl Kiz Klc2 Klf7 Kmt5a Kmt5c
Krcc1 Krt36 L1cam Lama5 Lamc1 Lamtor3 Lamtor5 Laptm4b Large1 Lats2 Lctl Ldhb Dld Lep Letm1 Letmd1 Lgals1 Lgals12 Limk2 Lipe Llgl1 Lmo1 Lmo4 Lonp1 Lox
Loxl1 Lpl Lrrc36 Lrrc9 Ltbp4 Ltc4s Lynx1 Lyrm7 Maf1 Mall Man2a2 Map1lc3a Map4k4 Mapk3 Mapk8ip3 Mapkapk3 Mapre1 Marchf2 Marchf5 Marcks Mark2 Marveld1 Mbnl1 Mccc1 Mcrip2
Mcrs1 Mcur1 Mdh2 Mecom Mecr Med9 Mef2a Mef2d Megf8 Meox2 Mettl23 Mff Mfge8 Mfn2 Mfsd8 Mgat4b Mgll Micos10 Mief2 Mims1 Mindy2 Mllt6 Mmd Mme Mpp2
Mprip Mpv17l2 Mrpl10 Mrpl3 Mrpl30 Mrpl33 Mrpl4 Mrpl42 Mrpl51 Mrpl54 Mrpl55 Mrps15 Mrps23 Mrps6 Mrps9 Mrs2 Msi2 Msn Msrb3 Mtch1 Psap Mtch2 Mtcl2 Mthfd2l Mtln Mtpap
Mtres1 Mturn Myh11 Myl6 Myo1c Myo5a N4bp1 Naa20 Nacc2 Nap1l4 Nav1 Nbdy Nbea Ncbp2 Ndn Ndrg3 Ndufa1 Ndufa10 Ndufa12 Ndufa13 Ndufa2 Ndufa3 Ndufa5 Ndufa7 Ndufa8
Ndufa9 Ndufab1 Ndufaf5 Ndufb10 Ndufb11 Ndufb2 Ndufb3 Ndufb4 Ndufb5 Ndufb6 Ndufb7 Ndufb8 Ndufb9 Ndufc1 Ndufc2 Ndufs1 Ndufs2 Ndufs3 Ndufs4 Ndufs5 Ndufs6 Ndufs7 Ndufs8 Ndufv1 Ndufv2
Ndufv3 Necap2 Negr1 Nek9 Nenf Neurl4 Nf2 Nfe2l1 Nfu1 Niban1 Nin Nipa1 Nipsnap2 Nkain1 Nol3 Notch3 Nova1 Nova2 Npc2 Nphp1 Npr1 Nrp1 Nrp2 Nt5m Ntan1
Ntmt1 Nudt13 Nudt14 Nudt15 Nudt18 Nudt3 Nupr1 Nxpe4 Oaz2 Ogdh Orc2 Ormdl3 Osr2 Ostf1 Otop1 Oxct1 Oxnad1 P2rx6 Pabpc4 Paip2 Pak2 Pald1 Paqr4 Parp6 Pbxip1
Pcca Pcdh19 Pcdh7 Pck2 Pdcl3 Pde3a Pde4d Pdgfd Pdgfrb Pdha1 Pdhb Pdhx Pdrg1 Pdzd2 Pecam1 Pfkl Pgam1 Phactr2 Phb1 Phospho1 Phpt1 Pi4ka Piezo1 Pigq Pik3r6
Pink1 Pisd Pkm Pkn1 Pla2g7 Plaat3 Plau Plbd1 Plcb3 Plcb4 Plcd1 Plcd3 Plin3 Plin5 Plp2 Plpp6 Plxnd1 Pmm1 Pmpca Pmpcb Pnpla2 Podxl Pofut2 Polr1d Polr2c
Polr2m Polrmt Pomgnt1 Popdc2 Pparg Ppargc1b Ppip5k1 Ppm1m Ppp1cb Ppp1r12c Ppp1r14b Ppp1r1a Ppp1r9b Ppp2r1a Ppp2r5a Prdx3 Prelid3b Prelp Prex2 Prkaa1 Prkaca Prkar2b Prkce Prkci Prkx
Prmt1 Prmt2 Prnp Proca1 Prr32 Prss36 Prxl2a Ptcd3 Ptdss2 Tep1 Ptger3 Ptges2 Pgf Ptgr2 Ptpa Ptpn11 Ptpn14 Ptpn4 Ptpra Ptprm Tns1 Pycr2 Pygb Pyurf Qki
Rab12 Rab21 Rab2b Rab34 Rab6b Rabac1 Rabl6 Rad21 Radil Rala Ralb Ralgapb Rap1gds1 Raver2 Rb1 Rbms2 Rcan3 Rccd1 Rcn2 Rdh13 Reep5 Ret Rfk Rflnb Rgcc
Rgmb Rgs5 Rgs7 Rhoc Rhoq Rhot1 Rnf182 Robo4 Rpp14 Rps6ka3 Rragc Rtca Rtn3 Rtn4 Rusc1 Ruvbl2 Rwdd1 Rxrb Ryr2 S100a1 S100a11 S100a13 S100b Samm50 Cd36
Sccpdh Scoc Sdha Sdhb Sdhc Sdhd Sdr39u1 Sec14l1 Sec24b Sec31b Sema3g Septin8 SERHL2 Sestd1 Setd7 Sfrp2 Sgcb Sgta Sh3bp5l Sh3gl3 Sh3glb1 Sh3kbp1 Sh3tc1 Shank3 She
Shroom4 Sik2 Sim2 Six1 Slc18b1 Slc19a1 Slc1a3 Slc24a3 Slc25a19 Slc25a20 Slc25a26 Slc25a36 Slc25a46 Slc26a8 Slc27a1 Slc35a4 Slc36a2 Slc39a13 Slc39a3 Slc39a6 Slc52a2 Slc5a3 Slc6a19 Smim10l1 Smim20
Smpdl3a Smtn Sncaip Snn Snrnp27 Snrpn Snx14 Snx17 Sod2 Sod3 Sos2 Sox10 Sp100 Spaca1 Sparc Sparcl1 Spef1 Spg7 Sptbn1 Srgn Ssbp4 St8sia6 Stac Stau2 Steep1
Stk39 Stk40 Stom Stox2 Strn3 Stx12 Sucla2 Suclg1 Sufu Sumo1 Sun1 Susd5 Syap1 Syde1 Syp Syt7 Tacc1 Taldo1 Tars2 Tax1bp3 Tbc1d19 Tbc1d20 Tcerg1 Tcf15 Tdrd3
Tecpr1 Tek Tfb2m Thg1l Tie1 Timm17a Timm44 Timm50 Timp3 Tinag Tlcd3b Tmem106a Tmem109 Tmem132a Tmem143 Tmem156 Tmem242 Tmem35a Tmem50b Tmem65 Tmem94 Tnxb Tom1l2 Tomm5 Tpd52l2
Tph2 Traf7 Trak1 Trak2 Trappc10 Trappc4 Trim44 Triobp Trip10 Tsc2 Tsc22d4 Tsnax Tspan13 Tspan3 Tspan7 Tspo Ttc28 Ttc7b Tuba1b Tuba8 Txnip Txnrd2 Uaca Uba2 Ubac1
Ube2m Ubqln4 Uqcc1 Uqcr10 Uqcr11 Uqcrb Uqcrc1 Uqcrc2 Uqcrfs1 Uqcrh Ushbp1 Usp19 Usp25 Ust Vamp3 Vat1l Vdac2 Vegfb Vezf1 Vim Vipas39 Vldlr Vps4a Vwa1 Vwa8
Wars1 Wdr1 Wdr47 Wls Wnk1 Wwc2 Wwtr1 Xrcc6 Ybx2 Ywhab Ywhag Ywhaq Zbtb4 Zcrb1 Zdhhc1 Zdhhc2 Zeb1 Zfp532 Zfp641 Zfp664 Zfp91
